Organism: Homo sapiens
Source: Enrichr library Disease Perturbations from GEO
Set type: genes differentially expressed in disease samples or models against controls
Resource: http://www.ncbi.nlm.nih.gov/geo/

Up-regulated or higher (223):
TMEM263, SF3B1, PSMB9, CXCR4, HUWE1, RPL10A, APOC1, HLA-F, MPEG1, VOPP1, LIPA, PTPRC, MORF4L1, EEF1A1, AIDA, RPL17, NME7, TFRC, MUC7, DNAJB9, BIRC2, RPL9, NBPF15, CIAO2A, ZRANB2,
PAN3, GNG10, RPS27, FNTA, HLA-E, CAPG, RPS4X, MAPK6, SLC16A14, HLA-DRA, CDKN1B, RPL27, RPS18, HMGN2, RSRP1, LOC100286909, CCL19, SRSF11, HLA-J, CXCL9, IGKV3D-15, HCLS1, HNRNPH1, CBX3, HNRNPA1P10,
MRFAP1, RPL39, CXCL10, ADD3, RPL23A, LOC100133583, NSA2, HIF1A, SUB1, FTL, NARS1, RPL36AL, GTF3A, STAT1, ATP5MK, BTBD1, EFR3A, HLA-DMB, DYNLT1, ALDH1A3, IMPA1, HLA-G, HNRNPU, TCN1, COX7A2,
SNX3, RPS29, UBB, SPCS2P4, RPL27A, NACA4P, NCOA4, LOC100510649, RPL41, NBPF14, MICU2, SRGN, LOC100505937, GOLGA8H, HLA-DQA1, CCL18, KCTD12, TNFAIP8, SARAF, RPS7, NPTN, HLA-A, EEF1A1P9, LUC7L3, CTSS,
RAC2, BMI1, ARF4, DPM1, CNIH1, LY96, B2M, ARL6IP5, NPM1, RPL15, SELENOK, MLPH, EEF1B2, S100P, IFI30, CAP1, DDX17, TMSB10, DEK, IFITM1, CD52, TMA7, CTHRC1, LGMN, UBE2Q2,
ADA2, SRP9, STK24, SLTM, RPS11, LAP3, HMGN3, CSF2RB, PPP1CC, RPL37A, SELENOP, NFKBIZ, POU2AF1, HLA-DMA, RPL21, LAPTM5, HLA-DRB3, C6orf58, HLA-C, RPL22L1, RGPD8, GPNMB, TRIM22, UBD, EVI2B,
UCP2, YWHAG, CD53, FGL2, PPA1, TMSB4X, RAP1B, SLC38A2, HLA-DRB5, LOC100131993, NDUFB5, CD74, ACADM, HMGN4, RPSA, LTA4H, H3P6, PIP, HERPUD1, RPS15A, DDX5, COMMD8, SAT1, TRBC1, BTN3A2,
RPS20, MMP9, STATH, RAB1A, HLA-B, TTC3, YWHAQ, HLA-DRB1, EMB, HMGN1, TMEM123, MALAT1, FAM107B, RPS21, XIST, MFSD1, CXCL13, KHDC4, LBR, OGT, CSTA, RPS26, MUC19, CALM2, GZMK,
HIGD1A, ITGAV, RPL32, ZG16B, HBB, DPYSL2, C16orf54, RPS3A, TDP2, SNRPG, LTF, NEAT1, RPL14, DCAF6, MAFB, CLK1, HLA-DPA1, SDCBP, TENT5C, IGHG2, RTRAF, C1QB, ACTR3

Down-regulated or lower (377):
ACADVL, ACTG1, AGR2, AHSA1, ALDH2, ALDH9A1, ALDOA, ANG, AP2M1, APOD, APP, APRT, AQP3, AQP5, ASS1, ATF4, ATP1A1, ATP1B1, ATP5F1B, ATP5F1D, ATP5MC2, ATP5MC3, ATP5MJ, ATP5PF, ATP6AP1,
ATP6V0B, ATP6V0E2, ATP6V1F, ATRAID, AZGP1, BACE2, BCAP31, BEX3, BPIFB2, BSCL2, CALML5, CANT1, CAPNS1, CAT, CD151, CD59, CD63, CD81, CD9, CD99, CEACAM6, CES1, CFD, CHCHD10, CHCHD2,
CHID1, CHMP2A, CHRM1, CKAP4, CKMT1A, CLDN10, CLDN7, CLIC1, CLSTN1, CNPY2, COX5B, COX6A1, COX6B1, COX8A, COXFA4, CRACR2B, CRELD2, CRIP1, CSNK2B, CSRP1, CST3, CTSF, CUEDC2, CUTA, CYB561,
CYB5R2, CYC1, DAD1, DANCR, DAP, DBI, DCXR, DDOST, DHCR24, DLK1, DMBT1, DTX4, DUSP6, DYNLL1, ECH1, ECHS1, ECI1, EDF1, EEF1G, EEF2, EIF2AK1, EIF3CL, EIF3G, EIF4A1, EIF4B,
EIF4H, ELAPOR1, ELOB, ENO1, EPB41L4A-AS1, EPCAM, ERGIC3, ERP29, ETFB, FAM3D, FAU, FCGBP, FCGRT, FIS1, FKBP2, FMOD, FOLR1, FOXC1, FTH1, FXYD3, GABARAP, GAPDH, GARS1, GAS6, GCNT3,
GFUS, GGTA1P, GLRX, GMDS, GNB2, GPAA1, GPX4, GRN, GSTP1, H1-0, H2AJ, H3-3B, HAUS4, HDLBP, HEBP2, HEXB, HINT2, HK1, HPSE, HSP90AB1, HSPA1A, HSPA1B, HSPA8, HSPB1, HTRA1,
IDH2, IGBP1, IGKV4-1, IGLC7, IGLL3P, IGLV2-23, IMPDH2, IRX3, JCHAIN, KCNN4, KDELR1, KIAA0319L, KLK11, KLK12, KRT14, KRT15, KRT17, KRT18, KRT19, KRT23, KRT5, KRT8, KRTCAP3, LCN2, LDOC1,
LGALS3, LGALS3BP, LPO, LRP11, LSR, MAGED1, MARCKSL1, MB, MGLL, MGST1, MGST2, MIF, MKNK2, MLF2, MRPS24, MSLN, MT-CO2, MT-CO3, MT-ND3, MTCH1, MUC5B, MYADM, MYDGF, NACA, NANS,
NDRG1, NDRG2, NDUFA1, NDUFA13, NDUFA3, NDUFB11, NDUFB9, NDUFC1, NDUFC2, NDUFS2, NDUFS5, NDUFS6, NHERF1, NHP2, NHSL3, NKX2-3, NME1-NME2, NME4, NOMO2, NOP53, NPDC1, NSMCE1, NUCB2, ODAM, OS9,
OST4, P4HB, PABPC1, PABPC3, PARK7, PDIA3, PDLIM1, PDZK1IP1, PEBP1, PFN1, PGAM1, PHB1, PHB2, PHGDH, PLA2G2A, PLPP2, PLTP, POLR2L, PPIA, PPIB, PPP1R1B, PRDX1, PRDX5, PRR4, PRSS8,
PSAP, PSMB3, PSMB5, PSMC5, PSMD8, QARS, RAB13, RAB1B, RAB25, RAB5IF, RABAC1, RACK1, RASD1, RETREG3, RHCE, RNASE4, RNASEK, ROMO1, RPL13A, RPL13AP6, RPL18, RPL19, RPL23, RPL24, RPL3,
RPL34, RPL35, RPL35A, RPL36, RPL36A, RPL4, RPL6, RPL8, RPLP0P6, RPLP2, RPN2, RPS13, RPS15, RPS2, RPS6, RPS8, RPS9, RTL8C, RTN3, S100A14, S100A16, S100A2, SCGB2A1, SCGB3A1, SDC4,
SDF4, SEC11C, SEC13, SEC31B, SELENOM, SELENOW, SERPINA3, SFN, SH3BGRL2, SLC13A2, SLC25A3, SLC25A5, SLC25A6, SLITRK6, SMCO4, SOD1, SPARCL1, SPDEF, SPINT2, SRP14, SRSF9, SSR4, STARD10, STRA13, STUB1,
SYNGR2, SYTL1, TAGLN, TAGLN2, TCF25, TFF3, TIMP1, TM9SF2, TMBIM1, TMBIM6, TMC4, TMED3, TMED9, TMEM125, TMEM147, TMEM178A, TMEM179B, TMEM205, TMEM258, TMEM98, TPI1, TPRG1L, TRIM29, TRIR, TRMT112,
TSPAN1, TSPAN3, TSPAN6, TSPAN8, TSPO, TUBA1B, TUBA1C, TUBB, TUBB3, TUBB4B, TUFM, TXNDC5, UBA52, UQCRB, UQCRC1, UQCRFS1, UQCRH, UXT, VAMP8, VAT1, VDAC2, VKORC1, VPS28, VPS37B, VPS51,
YBX1, YIF1A

Gene set: Sjogren's syndrome DOID-12894 human GSE23117 sample 890
Study: GSE23117
